Organism: Homo sapiens
Source: Harmonizome dataset LINCS L1000 CMAP CRISPR Knockout Consensus Signatures
Set type: gene perturbation
Association: gene-gene associations by differential expression of gene A following perturbation of gene B
Measurement: gene expression by L1000 assay

Increased expression (250):
MRPS16 IFI27 ARID4A CCL20 ANXA3 BST2 CHAC1 SLC6A14 PDZK1IP1 HAL SERPINB2 BCAT1 UBE2E3 SIRT3 SST XIC BIRC3 WT1 DEFB1 CADM1 CSRP3 KLK5 CXCL13 GLOD4 IFI44
RNF167 CALML5 LAPTM4B PRKCH MMD PPBP PIK3CD LYPD1 GPM6B TREM1 BTG3 MIA FGFR1 AMDHD2 TYRP1 FGG FLRT3 COG2 ATF3 KLK8 DNAJA3 SLC16A1 SMARCA1 ORMDL2 ADPRM
SERPINB8 RAB38 ISG15 RPS26 DDIT3 IL32 SARS1 CXCL8 CTH COX7A2L NDFIP1 HNRNPC DENND1B TNFAIP3 NSG1 CNIH4 LCP1 KRT1 CARMIL1 APEX1 RPS5 KDM3A RBM34 RND1 ACP1
TNFSF4 PITPNC1 CX3CL1 POLR3G LCP2 SULT1C2 YME1L1 DAD1 LSM5 SFTPB TRAF1 PSAT1 DAZAP2 DSC1 RGS20 ASH2L IFI44L MRPL35 ZFAND5 CXCL2 ACP3 TM4SF1 GARS1 PMEPA1 GPC3
SGCB ELL2 VAMP5 PLGRKT ARHGEF3 MMP10 CXCL3 MLANA DCBLD2 FGA PHB2 ERO1A CHCHD2 ENO2 ATP2B4 HAX1 KLK7 KLF6 MS4A3 PMEL EIF4EBP1 TSNAX RAB11FIP1 GABARAPL2 IL36G
NVL ALOX5AP CNPY2 SELE PHLDA1 SRSF1 MOCS2 SMCO4 CTTN CSTB CRABP2 HOXB7 CYP3A5 TATDN2 LAMB3 SCEL MPHOSPH8 KLK10 FCMR TUBB2A HPD JPT1 TOM1L1 MSLN CITED2
TMEM135 BCL2A1 RPL26L1 HACD3 OAS1 SELL ARL4A LSM1 RPS27L LORICRIN GNA13 HERC5 IL36RN FBXO11 TICAM1 CLEC2D LAMC2 DDIT4 NCOA4 LYST BCL11B PACSIN2 AKR7A3 RPL26 OSTM1
PGK1 SLC4A1 TYR MAGEA4 GCFC2 ITGA3 NOD2 SLC6A8 CYP17A1 ME2 MYCN MCOLN1 GCNT3 DNAJA1 RPP38 IARS2 YIPF6 NFKBIA MEAF6 H1-0 MAGED2 SNX11 TDRD7 MICU2 DMAC2L
RORA BID DNAJB1 IFIT1 ADGRL2 LAIR2 AKAP11 LAMTOR5 IFIH1 TMX2 TOMM20 ADGRE1 CSNK1A1 H2AC6 CTSG AK4 TMEM100 RNF144A BEX1 TMEM177 R3HCC1L PIP4K2A PIP5K1A MRPL57 STC2
ANAPC10 DENND2B MT2A APOC3 COL9A2 VANGL1 PPP1R15A CCR7 DCLRE1C LANCL2 ATOX1 CAPZB SLC2A3 DNMT3A SNHG32 NDC1 BEX3 LYRM4 SLC25A16 STX11 SEC24C NEK7 TXNDC9 STAT1 PTTG1IP

Decreased expression (249):
MAP7 APOD FGFR3 TFF3 BASP1 ADIRF C3 SERPINF1 GREM1 NID2 S100A8 MYH11 PERP RCAN2 FHL1 AKR1C3 NNMT CCL19 KANK1 SLC38A1 SPOCK1 MFAP5 ASPN CXCL12 SDC2
MAP3K5 ALDH1A1 KRT19 PDGFRA TCF4 H2AX FASN CEL TPD52L1 ADCY1 NT5E KRT7 PCP4 SCD5 FABP4 TFF1 CHRDL1 HMGCS2 TNNT1 CILP CLU ADCY9 RGS5 CFH BLNK
TPBG PLA2G2A AKR1C2 CASP2 MTCL1 COL14A1 AKR1C1 AEBP1 JUP GPX2 PTGIS SYT1 DCN HMGB3 USP7 SPINT2 PTK2 MKNK2 IGFBP6 LPAR1 KRT8 COQ8A PLXNB1 KIAA0930 TXNIP
PTPRD ADGRF5 SYNM MMP9 BGN CAPN1 LYN FPR1 SGK1 HNRNPL NEBL ENTPD3 LAMB1 ECM2 PSD3 CYP1A2 PDGFRL FBLN1 HTRA1 RTN1 MAOA LMNB2 ID1 GPX3 ACSL1
ABHD2 KRT18 SKP2 PLN GPNMB CFD ELN EPS8 CD14 DTX4 TPPP3 LAMA5 SCGB2A2 AGR2 GNA11 APOLD1 SCPEP1 COMT PPP1R3C SORBS1 IRAG2 PPARG TPSAB1 MYOT THBS2
GNAS PLXNB2 NUSAP1 AREG CRYAB PLPP3 EXPH5 PLS3 RHOBTB3 CYBA XYLT1 ALDH3A1 DDR2 CYP1B1 SLC35D1 YBX3 SYNE1 UBE2S TMEM158 TMSB15A PCOLCE TNC PLPP1 MEF2C DPYSL2
GPSM2 TOB1 LTF CXCL14 HMGB2 MID1 LIPG PLXND1 TMT1A MB EFHD2 STS LEF1 CTSD TSPAN4 DAB2 KRT13 ERMP1 SLC20A1 TIMP3 GRIA2 PIK3CA SORBS2 CBX6 ACTG2
SDC1 GAS1 HSD17B6 C1R S100A9 PCDH9 SERPINA1 CTBP2 TLE5 DES IPO13 DACT1 TGFBI ENG MBD2 PDLIM3 IGF1 RAB40B ACTC1 CCL21 ST18 ZCCHC14 EFEMP1 ADM MXRA7
ACSL5 ISYNA1 PDGFD INSR PODXL PDE4DIP PPL NUAK1 NUTF2 DSP HSPB8 ACTA2 DIXDC1 CASP10 AKR1B1 ZBTB20 CRAT AQP3 LIMCH1 EML3 THBS4 OPHN1 EPHA3 CD9 ZBTB18
GLTP WSB2 NEAT1 DYNC1I1 RABEP2 NDRG2 EPHB3 APLP2 FUT9 STC1 DDAH1 ATP2A2 EHBP1L1 FILIP1L SLN SVEP1 RARRES1 NTRK2 TXN TPCN1 CES3 MYL2 DPYSL3 ZSCAN18

Gene list: ZBTB24
zinc finger and BTB domain containing 24. This gene encodes a protein similar to a protein in rodents which is induced by bone morphogenic protein 2 in vitro. [provided by RefSeq, Aug 2011] (NCBI Entrez Gene Database, 9841)
Link: https://ncbi.nlm.nih.gov/gene/9841
